BRD-K36855468
Homo sapiens, Harmonizome dataset LINCS L1000 CMAP Chemical Perturbation Consensus Signatures

Set type: small molecule perturbation
Association: gene-small molecule associations by differential expression of gene following small molecule perturbation
Measurement: gene expression by L1000 assay

Increased expression (427):
IDE, IDI2-AS1, FGG, F5, CA1, COLEC10, DPPA4, XPOT, CBR3, NUCB2, CEBPB, OLAH, EIF4EBP1, LINC00574, DNAJC2, MC2R, MORC1, GARS1, PF4V1, ADRA1B, CCL15, OR10H3, PCK2, ARHGEF26, DIAPH2,
PPBPP2, OR1A2, EIF2S2, CNR2, TEX12, LRCH1, GPRC5C, WDR45, C2CD5, EIF3H, NAT9, CYP2B6, DNASE2B, USP13, TIMP1, SMR3A, TPP2, ZNF770, NAMPT, COQ8A, IFNA1, IFT74, SSTR4, C1orf50, SIRT3,
MTHFD2, GP6, MPL, GUCY2F, NUSAP1, CLCN6, PCDHGA9, CER1, LCOR, TM4SF4, SMR3B, PTPRR, GAN, MPHOSPH8, HSD17B7, SPICE1, BICDL1, TACR1, CYP11B1, CHST4, CRISP2, HAL, ZNF695, CPB2, WBP4,
LEFTY1, POPDC2, ADAM29, FSHR, DTWD1, MTRF1, PPEF2, INSIG1, XPO4, RPL15, DIAPH3, KIAA0513, FGB, GPRC5D, UTY, SLC6A14, PARP8, PAX4, RIMS1, CACNA1H, TASP1, OR2W1, ZNF674, AAK1, TXNRD3,
SLC19A2, FBXO4, DAZL, IFNA21, UAP1, GML, ADAMTS20, NLGN4Y, KANSL1L, CHRNB4, GNA14, YARS1, SLC43A1, MB, NSUN7, IFNA10, ASS1, RPL12, TXLNG, ARMCX3, SLC6A20, DDX43, TDRD3, NAXD, NANOG,
FAM135A, DRD1, ABCA12, CYP19A1, GABRA6, LHCGR, AQP9, THAP9, CYLC2, ACTMAP, VPS50, MTHFR, RPS6KA6, SIL1, NUP85, MXI1, NEBL, ZNF81, FAM76A, CARS1, SAP30BP, EIF3L, IKZF2, DDIT4, RBM19,
MYO16, CBS, SARS1, FGR, COL4A4, SPO11, VASH2, ALOXE3, KLHL41, INHBE, S100P, HMOX1, STAMBPL1, TRAF3IP3, CBLN1, ZNF202, RPL14, GID4, PDE6H, STAG3L4, RAD21L1, CUZD1, ZBTB16, CLEC4E, CRHR2,
GLRA3, PYCR1, BMP15, ARHGAP6, IKBKE, CCT6B, UBA52, ZIC3, SPP2, KCNN2, TTTY15, LPA, WBP2, FGF4, TREM1, GNRH1, IQCH, HSD3B2, GLS2, CRISP1, GPLD1, SLC25A30, FAM186A, PKD1L1-AS1, SIRT5,
TNP2, ZBTB25, SRD5A1, RYR2, CBY1, SH2B2, IKZF1, H3-4, RPL3, VNN2, NUPR1, MAFG, TBL1X, NUDT9, GMPPA, ADGRV1, ANKRD34C, SERPINB7, TESC, MRPS16, SERPINA4, FAM13C, MAPK7, ATF3, HTN3,
FAM204A, GCKR, BPESC1, LECT2, RECQL5, TCP10L, ZXDB, ARG1, CTBS, AXIN1, GFPT1, DRICH1, SMAD5-AS1, SNHG20, CACNA1D, TSPYL2, RPS14P3, PSAT1, PCLO, RRAS2, HRK, CDC16, RBMY2FP, MAGEB1, SYCE1L,
SERPINA3, IFNA5, CTAGE1, GYS2, LINC00623, MS4A1, PAN2, DNAJC1, OR6A2, ARHGAP26, CACNA1A, CTH, NEB, CYP51A1, MTNR1A, RAVER2, HAND2-AS1, TMEM53, HTN1, FAIM2, KRTAP9-9, SAA4, SEC61G, PSMA7, GTPBP1,
B3GAT1, MINAR1, ADAP1, PMAIP1, FGA, CPAP, CHD2, NFX1, ANKRD13C-DT, CLCA3P, FDPS, IL37, USP9Y, CNKSR2, SLC6A9, GRB10, CORO2A, MYL2, GOLGA5, AARS1, ZNF214, PKD2L2, MANBA, IFNA14, TSHR,
NAA11, SLC30A4, SPACA1, RGS17, MYOZ2, RPS20, PRPSAP1, PLAG1, A4GNT, MALT1, CTSE, ZBTB3, PLA2G3, ADAM22, SHBG, CNTN5, SSR4, LIG3, DDX27, PLA1A, RAB40A, DLK1, INSL4, ADAM5, IMPG1,
ZNF835, JPH3, CLDN18, USPL1, PURG, SULT2A1, DPEP2, IRS2, ERP44, ATF6, CYP2A6, SLC5A7, POLI, SLC26A4, OR3A3, TAF4B, ZSWIM1, GP5, SNHG32, MACO1, EN2, L1TD1, GSPT2, FICD, GOLPH3L,
GTF3A, SUV39H2, PELO, ALG13, PBX3, CEBPD, N4BP2L2, PLCB4, ZNF675, ZNF839, SEPHS1, CYSLTR2, SUPT20H, CCDC144A, EIF4B, SCN11A, IGFBP1, RAB20, TIAM2, EPPIN, MAP3K7CL, SMIM7, TCHH, IL33, NDUFA2,
EIF1, DHRS12, SYNC, AVPI1, NSUN6, RNF32, OR11A1, CNTN6, MANF, MYBPC1, PTENP1, ATP2B3, IFNA7, AP3S2, PGGT1B, UST, SYNPO2L, ZNF141, OR7E24, EPS15L1, TAPBPL, HAO1, ZDHHC4, CALCR, DXO,
MYH7, HCN4, NADK, BTG4, CA5B, EPB41L5, LOXL3, AARSD1, TLR5, UBXN2B, FAM86C1P, LZTS1, GALNS, SLC10A1, CPEB3, CHEK2, KCNK13, GAGE1, BCL6, H2BC15, POLR3D, NDUFB2-AS1, DHCR7, MTERF4, TYW1,
KRTAP5-8, ATP1B4

Decreased expression (224):
CANT1 RHOBTB1 IARS2 EPHB2 PEPD ACE CASP10 ACP5 TRIM17 JUP ARHGEF3 ATP6V0E2 LINC02249 H2AZ2 CD34 TNRC6B CCNE2 RFX5 GASK1B ADAMTS7 RAB5C MDFIC GSTM4 HUNK FCER1A
AOC1 FASTKD1 HOXB7 ALDH7A1 HLA-DPA1 IKZF4 CES1P1 CTSZ IDH2 CD101 ZFHX2 GIMAP4 LHX1 RASGRF1 ZEB2 FRMD4B TUSC2 TPPP GSN FCGRT GNAT1 FRYL GP1BB IGF2BP1 ATP1B1
WWTR1 FHOD1 CC2D2B NKX6-1 DEFA6 ACAD10 SUOX HIP1 RNF43 TMEM106C BRINP2 ESR1 PAQR4 DHX40 SUMO3 HLTF DONSON GSTM2 PLCB3 VASH1 KIDINS220 R3HDM1 DHX57 EGFL7 RHCG
TOR1AIP1 CD74 YWHAQ KRT6B MFNG KHK ROM1 SEMA6C UQCRC1 TMEM147 PDHX CYP26B1 TDRD7 UBE2N RABIF GDF2 SLC4A2 HLA-DRB1 SOSTDC1 KIF1C SFN CXCL14 CLASP2 CFL1 ME3
PDGFB GLS NAT10 SOX17 SEMA4D AGRN APOA4 CDC45 MVB12B FURIN CRX TNFSF12 C8orf44 TRIP13 MCM6 CDHR5 NPAS3 CDK18 LYRM1 POLR2B TTC28 CDKN2C APLP1 ALDH4A1 HSPA12A
TCF15 AMOTL2 CLCNKB UBE2K GCA MPPED2 GIMAP6 ABHD6 HERC1 CMTR1 TSPAN4 HABP4 GBA3 LRFN3 ADCY6 TNK1 MCOLN1 FLRT2 FCHSD2 KIFC3 SLIT2 CLSTN3 CDKN2B TNFSF13B PCDHB13
CABP2 SCARF1 RSPH6A FAT4 CRIM1 PHLDB1 AQP1 KIF3C CCNE1 TMEM115 PCDHA9 PCGF2 MNAT1 CDH22 HOXC4 CLEC10A SPRR1B ANPEP DHRS11 NAE1 MAG FMOD NIP7 OGDHL PTGS1
APC2 RPAP2 LPAR6 CHST11 DPEP1 CD47 AOC4P IL27RA ITGA6 CIAO1 NOVA2 CADM4 BCAT2 CASP5 GLO1 ASPA ATP10D ACADS TUFM PLXNA2 MYLK GSTM1 PSKH1 HIPK3 MX1
CSRNP3 HCP5 CACNA1B AMD1 CXCL11 MEF2C CAPNS1 CCL13 HLA-DOA APPL1 CREB1 CUBN SLC37A4 TMEM176B APLNR CDS2 PSMB5 SEMA6D TRO ZNF175 SEMA4F HNRNPA0 ARHGAP17 TMEM14A
